Organism: Mus musculus
Source: Enrichr library Ligand Perturbations from GEO
Set type: genes differentially expressed after treatment with a ligand
Resource: http://www.ncbi.nlm.nih.gov/geo/

Up-regulated or higher (246):
Arl2bp, Oaz1-ps, Dusp1, Plpp3, Txn1, Pfkl, Serpina3g, Zfp706, Tbc1d14, Hspe1, Vcl, Rplp0, Erh, Gja1, Surf4, Slc7a5, Tubb2a, Psat1, Arf5, Hoxd8, Ptms, Ifi35, Brk1, Ergic1, Iigp1,
Rps2, Plin2, H6pd, H2ax, Atp6v0c, Cish, Rps3, Npc2, Acadm, Serp1, Dnaaf10, Top1, Yipf5, Snx3, Ywhaz, Dynll1, Dab2, Hsp90aa1, Lrrc59, Fkbp11, Bud31, Sra1, Col4a2, Sdc4, Mrpl30,
Errfi1, Cd151, Alas1, Pim3, Angptl2, Eif6, Serpinh1, Eif3g, Slc5a6, Pnpla2, Psmd6, Phlda3, Pkm, Adipor2, Snu13, Tpt1, Myl12a, Fkbp8, Bgn, Tubb5, Msn, Klf5, Mtx2, Dnaja1, Mt2,
Basp1, Rap1gap, Arglu1, Ell2, Rgs16, Ergic3, Gapdh, Arf4, Hspa8, Pik3r1, St3gal1, Slc3a2, Mpp1, Psmb2, F3, Cox7c, Zfp36l2, Gpd1, Aldoa, Cycs, Gadd45g, Lmna, Atp6v0d1, Creb3l1, Nid2,
Prdx3, Glrx, Ptges, Eno1b, Cfl1, Ostc, Arpc4, Tuba1b, Tubb3, Psma7, Mlf2, Rpl8, Rraga, Ube2l3, Ftl1-ps2, Ptpn1, Timm23, Uqcrc2, Arln, Rack1, Eif2s3x, Ap2a2, Pten, Acsl1, Wdr77,
Tpi1, Itpk1, Psmb8, Ifi211, Sft2d1, Fads1, Mt1, B4galt1, Ran, Gbp7, Morf4l2, Wdr1, Srsf2, Bnip3, Sec13, Adissp, G0s2, Tars1, Anxa6, Abhd5, Fabp5, Msmo1, Psph, Cavin1, Col6a1,
Emp1, Id1, Tob1, Lgals1, Tubb6, Calm2, Acaa2, Psmb3, Timp1, Plp2, Pomp, Gars1, Cd164, Mrap, Actg1, Cltc, Abracl, Mdh2, Actb, Ppp4c, Plac8, Itgb1, Xbp1, Hspa5, Tuba1c,
Cct3, Snrpb, Elob, Agt, Scarb1, Ppa1, Fdx1, Asns, Col6a3, Atp6v0b, Gm11847, Ldha, Calm1, Hif1a, Bid, Dstn, Has2, Gps1, Mcfd2, Tspan4, Sqle, Clic4, Atp11a, Aars1, Elovl5,
Eif3j1, Arxes2, Rps16-ps2, Ccl9, Ugdh, Hsph1, Rps6, Capn6, Rpl41, Prr13, Pgam1, Eif3d, Eef1a1, Socs2, Elavl1, Gnai3, Psma6, Nabp1, Tmod3, Atf4, Igtp, Map2k3, Ero1a, Gpc4, Jund,
Rps23, Ctsd, Anxa8, Hmgn1, Arf1, Arhgdia, Nomo1, Bzw1, Copz1, Mthfd2, Myadm, Nrep, Calu, Ghr, Bysl, Pdrg1, Ybx1, Psmb10, St3gal4, Hsp90ab1, Gspt1

Down-regulated or lower (354):
Adrb3, Gpx4, Susd6, Ptma, Postn, Rdx, Rpl10a, Cat, Rnf167, Gpam, Pdgfra, Ugt1a10, Ppp1cc, Nupr1, Marcks, Lgmn, Mdm2, Cxcl5, Ppp1cb, Apoc1, Sp3, Mxd4, Bri3, Marchf5, Sqstm1,
Srsf5, Rab9, Ccnl2, Zfp644, Ctps1, Rere, Scd2, Aplp2, Abcc3, Saa3, Slc12a2, Ubl5, Lamp1, Tmem167, Pcyox1, Gabarapl1, Coro1b, Cd302, Stat3, Rhob, Ndufb3, Ehmt2, Rgs2, Wdr45, Serinc3,
Ube4b, Ap1ar, Tns2, Ccng2, Rpl21, Rpl10, Lipe, Gas1, Pabpc1, Rpl37, Rnf141, Ctsl, Cpe, Sumo3, Apobec1, Naca, Rpl23a, Eid1, Trib3, Pygb, Igf2bp2, Ap3s1, Hdlbp, Eif4ebp1, Ggta1,
Ndufc1, Gm4354, Ppp2r5a, Hsd11b1, Stmp1, Ndufa13, Tsc22d1, Tmsb10, Rpl22l1, Mcrip1, Cxcl1, Abca1, Ahcyl1, Tomm7, Tmem176b, Pdha1, Vkorc1, Cebpb, Enpp2, Tpp1, Nrp1, Rps3a1, Cox6c, Zfp36l1, Rps27a,
Imp3, Rex1bd, Ly6c1, Btf3, Wls, Rad21, Tcf12, Etfa, Hnrnph1, Gnpat, GM19558, H2az1, Rpl3, Rnasek, Ndufb5, Tbca, Ndufab1, Vps35, Sdhb, Add1, Gm15772, Rps26, Gadd45a, Septin10, Idh2,
H3c14, Cox6a1, Pgm2, Cul4a, Cavin2, Mtch2, Atp5f1c, Atp5c1-ps, Anxa1, Junb, Adh5, Rhoq, Echs1, MARC2, Hk1, Tgif1, Nampt, Rps27rt, Ube2g1, Dcn, Cog6, Ndfip1, B2m, Rnaset2a, Ubd, Rps11,
H2-T11-ps, Grcc10, Cd63, Kitl, Rpl7, Ndufs2, Rps19, Pdcd4, Dnaja3, Rnf181, Rpl27a-ps4, Zfand5, Slc6a6, Dlk1, Ifitm3, C4a, Impdh1, Sptbn1, Dazap2, Rpl36, Shisa5, Ghitm, Numa1, Stat5a, Chuk,
Rsrp1, Rasa3, Ptbp3, Xlr3b, Rps10, Ndufb11, Abhd16a, Ypel3, Eif4a2, Itm2b, Tank, Akr1a1, Ginm1, Sfr1, Apbb1ip, Lmo4, Pmp22, Map1lc3b, Rpl13a, Mmut, P2rx4, Npm1, Skap2, Bcl3, Uqcr10,
Eif1, Dbi, Pcbp1, Ptp4a1, Idh1, Ptx3, Csad, Mat2b, Fmr1, Cebpd, Rars2, Bmi1, Arih1, Ndufb9, Paxbp1, Dld, Coq9, Dag1, Pdk4, Nedd4, Gm6570, Cdo1, Myl12b, Trim25, Trafd1,
Lpl, Park7, Thbs2, Col3a1, Lonp2, Gas5, Dvl1, Mmp14, Atg12, S100a4, Bzw2, Ephx1, Aoc3, Sdhc, S100a6, Xdh, Epb41l4aos, Uqcr11, Ddb1, Nbr1, Cxcl12, 2210419D22Rik, Gstz1, Tprg1l, Hspa9,
Ubl3, Hmox1, Ahnak, Raf1, Ctdsp2, Il10rb, Ormdl3, Cnih1, Gtf2i, Septin2, Mbnl1, Pcdhga10, Rela, Bcl6, Ubb, Ralgds, Degs1, C3, Sptssa, H2-T22, Hibadh, Rbpms, Rab18, Plpp1, Tmem230,
H2ac6, Reep6, Hadh, Prnp, Lrp1, Zfand6, Cox7a2, Mapk6, Clmb, Acly, Tbc1d20, Pcbp2, Cyp1b1, Cav1, Cst3, Pold4, Sfxn1, Hint1, GM19491, Ctsa, Znfx1, Bckdhb, Rin2, Dpm1, Romo1,
Angptl4, AW549877, Btg1, Gsto1, Oga, Plin4, Irf1, Fnta, Taf9-ps, Cyp4v3, Chd4, Gm9292, Clk1, 2310061I04Rik, Crlf1, Pkd2, Osmr, Sgce, Adipoq, Maged2, Iars2, Wfdc21, Morf4l1, Ube2h, Tab2,
Ndufa7, Qki, Sh3bgrl, Cyb5a, Rmnd5a, Cox7a2l, Mmp11, Extl3, Inppl1, Cavin3, Rarres2, Ndufa9, Dock9, Fkbp9, Gng5, Chpt1, Snhg1, Sod2, Fkbp1a, H3f3a, Tnpo1, Nsa2, Retn, Bckdha, Pnrc2,
Laptm4a, H3f3b, Mef2d

Set: growth hormone_mouse_3T3-F442A adipocytes_GDS1489_ligand:11
Study: GDS1489
